Organism: Rattus norvegicus
Source: Enrichr library DrugMatrix
Set type: genes differentially expressed in rat or human cells and tissues after a compound
Resource: https://ntp.niehs.nih.gov/drugmatrix/

Up-regulated or higher (332):
Fads1, Echdc1, Ugp2, Ndufs7, Smpd1, Snrpa, Mst1, Eci3, Sae1, Rps15, Cggbp1, Inhbe, Ssr2, Gclm, Srd5a1, Arl1, Haao, Atp5f1c, Ppp1ca, Ghdc, Cyp7a1, Rps19, Msrb2, Gys2, Havcr1,
Calm2, Serpina7, Tmem256, Adora3, Mdh2, Ephx1, Gars1, Nr1h4, Cops4, Ptgis, Atp5mc3, Peli1, Rnf10, Rps17, Cyp2e1, Slc2a2, Plbd1, Cox5a, Samm50, Csad, Prdx1, Mvk, Slc22a7, Dnajc3, Gstt3,
Igfbp2, Sod1, Itih3, Mrfap1, Popdc2, Nsun2, Serpina3m, Psmb10, Slc19a2, Selenbp1, RGD1564906, Pdk1, Lurap1l, Tmed9, Papss1, Herpud1, Sult1e1, Mcrip2, Slco2b1, Uso1, Acly, Ap1ar, Scp2, Mrps5, Mtarc2,
Serpina3c, Phb2, C4bpa, Slc25a30, Snx3, Irf2bpl, Lamtor4, Ak2, Hsd17b2, Psat1, Tmed10, Dhtkd1, Mrps27, Prodh2, Upb1, C18h18orf32, Ebp, Rbbp7, Itm2c, Fmo1, Cxhxorf38, Eif2s2, Mrpl17, Comt, Rps10,
Stat3, Khk, Serpina3n, Bnip1, Fbxo7, Rpl23, Sult1b1, Cldn3, Jade1, Fgb, C13h1orf115, Akr1c14, Myh9, Trnt1, Mat1a, Adipor2, Gjb1, Cul7, Acsm2, Copz1, Atp6ap2, Gdf15, Psmb3, Anapc11, Hnrnpk,
Erp29, Serpina10, Rpl39, Tmem254, Hmgcs1, Exosc4, Cyp4f6, Hsd3b7, Enpp2, Gclc, Polg2, Rps6, Serpind1, Nptxr, Abcb11, Gamt, Atp5f1a, Babam2, Faap24, Pmvk, Hpn, Septin2, Dhrs3, C1qbp, Rida,
Zfand6, Atp5po, Cyb5a, C1qc, Tmed2, Rpl10a, Fasn, Serpini2, Ndufb8, Snapin, Baat, Pccb, C4bpb, Serp1, Slc37a4, Macrod1, Rpl6, Abcc2, Npc2, Gne, Pigr, Pbld1, Ctsc, Mrpl14, Glul,
Klf9, G3bp2, Sc5d, Pnp, Vkorc1, Slc2a5, Lypla2, Bri3, Gldc, Bkgd, Cdo1, Atp6v1c1, C9, Dnpep, Abat, Slc10a1, Cbr4, Abcc6, Alcam, Cnpy3, Tmem14c, Slc25a3, Me1, Fth1, Rab11a,
Akr1a1, Akr7a3, Eif2s1, Sdhb, Mtor, Nme3, Timm13, RT1-Da, Pld2, Sparc, Dpp4, Cpb2, Apoa1, Bax, Dio1, Fdft1, Rcl1, Plg, RGD1561181, Tubb4b, Cd14, Klf15, Hspb3, Ca3, Cavin3,
Erlin1, Mpnd, Fcna, Cox7b, Msmo1, Ca5a, Hmgcr, Cxcl12, Ndufaf8, Acss2, Hnrnpm, Sec11a, Sult2a1, Pts, Il6r, Mvd, Slco1a1, Sdhd, Emc3, Fam111a, Stap2, Lamtor1, Psmd2, Gbe1, Osgin1,
Rnpep, Rpl10, Stat2, Dapk1, Bet1, Serf2, RGD1565157, Ppie, Nit2, Alad, Cpn1, Tle5, Dgat2, Atp5mc2, Acadl, Pklr, Tmem205, Adh1c, Fabp1, Ung, Abca8a, Dynlt3, Capn15, Pfdn1, Atp5mc1,
Fmo3, Slc22a18, Psmb7, Rps3a, Urah, Tst, Srsf5, Nedd4, Lss, Fads2, P4hb, Rarres2, Gucy1b2, Itih4, Maob, Sertad1, Mgat3, Tmub1, Gsta2, Tnfrsf9, Lrp1, Wdr83os, Apoc1, Fmo5, RGD1565889,
Mpc1, Snw1, Pip5k1c, Slc66a2, Nlgn2, Sumo3, Stbd1, Pyroxd2, Clec4f, Cdh1, Psmg1, Raly, Ddc, Fh, Stard10, Ammecr1l, Pgrmc1, Serping1, Selenop, Tmem223, Ctsf, Trak1, Retsat, Dst, Mrpl15,
Cfi, Glod5, Cdk11bl1, Nnt, Tsku, Cisd1, Tmem97

Down-regulated or lower (268):
Pon1 Cyp2c22 Uqcrh Icam1 Asgr2 G0s2 Ssna1 Tat Rps20 Mgst1 Cyp1a2 Atp5mf Fam162a Azgp1 Polr2f Cyp3a23-3a1 Vmp1 Decr1 Cdc50a Tram1 Mal2 Ldha Psma4 Tprg1l Acadm
Atp1b1 Gc Aif1 Ccl6 Cp Spp2 Msrb1 Prph Apoe Grpel1 Bach1 Rnls Rnaset2 Acyp1 Alb Acox1 Ftcd Otc Phlda3 C1h11orf58 Prodh1 Kynu Use1 Acp2 Atp6v1h
Map2k5 Cops9 Slc27a2 HSD3B Ipo7 Hspa8 Dpys Mtarc1 Apoa5 Zfp36l1 Slc16a1 As3mt Adora1 Fndc3a Slc25a25 Vps35l Agt Hprt1 Hadh Rps11 Ovca2 Abcb10 Fetub Apcs Psmd12
Ppp1r3c Wbp1l Cyp2c6 Washc3 Ankrd13c Pgam1 Perp Xylb Nedd8 Pdia3 Ephx2 Prkd3 Btf3 Ndufa5 Mfsd2a Pxmp2 Mrpl41 Mgat1 Pacc1 Srrm2 Clpx Vtn Kcna2 Chpt1 Nrbp2
Psmd6 Ugt2b15 Smad5 Ctsl Ndufb5 Fbl Mxd4 Uqcrc2 Polr2i Marchf6 Eif4a1 Selenof Thada Apoa2 Nploc4 Etfb Tns1 Cbs Id2 Wdr12 Acox2 F10 Rbp1 Luc7l2 Proc
Pgap6 Ehhadh Cnppd1 Bckdhb Fbxo9 Ppcs Pnrc1 Adhfe1 Lcat Aadat Sigmar1 Nrep G6pc1 Fabp7 Copb2 Sert1 Swi5 Cyp3a18 Gchfr Nme2 Stac3 Sult1a1 Pah Naxe Tpt1
Ubxn6 Rpsa UGT1A6 Psme4 Kdelr2 Mrpl32 Clu Cpt1a Cxxc5 Chtopl1 Acadvl Hsd17b10 Immt Acsl4 Ei24 Hspa5 Lipc Nudt7 Mgmt Kank1 Ethe1 Aldh3a2 Shmt2 Arg1 Cideb
Hsd17b6 Rexo4 Cmpk1 Slc40a1 Hspe1 Asic3 Dus1l Ang Bsg Degs1 Mrps7 Cmbl Unc5a Ube2b Cd302 Sar1b Lamp2 Tbca Psmb4 Tgoln2 Gnmt Mrps35 Cyp2c11 Nipsnap1 Aldh6a1
Cth Sdf4 Rrp7a Gckr Ppa1 Zfc3h1 Mrpl28 Fcgrt Larp4b Dcxr Pttg1ip Atp5pb Arf5 Lrpap1 Rnf139 Cib1 Prdx4 Depp1 Slc39a4 Bcas2 Creg1 Jkamp Isca2 Txndc12 Lamtor2
Rbis Fahd2a Hacl1 LOC679725 Sptbn1 Rnase4 Tardbp Rtl8a Rack1 Sccpdh Pecr Cela1 Amfr Hp Insig2 Kat2b Bcap31 Prkci Rps8 Tmem176a Hand1 Rdh7 Psmd4 Tmed7 Ahcy
Nfe2l2 Cyp2a2 Rpl12 Adi1 Nipsnap3a Ugdh Acsl1 Chchd4 Scoc Acat1 Hrg Gsta3 Orm1 Acaa1b Isca1 Pemt Ldhal1 Acaa2

Gene list: Chlorambucil-0.6 mg/kg in Corn Oil-Rat-Liver-0.25d
